Organism: Homo sapiens
Source: Harmonizome dataset CMAP Signatures of Differentially Expressed Genes for Small Molecules
Set type: small molecule perturbation
Association: gene-small molecule associations by differential expression of gene following small molecule perturbation
Measurement: gene expression by microarray

Increased expression (100):
ABCA1, ABHD6, ADARB1, AREG, ARHGEF11, ARL4C, AXL, BIN1, BMP6, C11orf16, CCL22, CD38, CD86, CHN2, CHST2, CLCF1, COL4A2, CREM, CSGALNACT1, CTNNA1, DNAH17, DOCK4, DPYSL3, DUSP1, DUSP4,
ENTPD1, FADS3, FOXA1, FOXO1, FTH1, FTH1P5, FZR1, GABARAPL1, GABRR2, GALNT10, GEM, GNG11, GNLY, GPR183, GRAMD1B, H2AC14, HLA-DRA, HP, HPSE, ID3, IFI30, IL11, IL1R1, IL7R, ISG20,
KCNQ1, KYNU, LAMB3, LXN, MCAM, MCTP2, MOB3B, MTUS1, MX2, MXRA8, NR4A1, NR4A2, NR4A3, NT5E, OLR1, PDE4B, PDE4D, PINK1, PLCB1, PPP1R16B, PRKAG2, PRL, PTGIS, PTGS1, PTPN22,
QDPR, RAP1GAP2, RASGRP3, SAT1, SATB1, SDC2, SERPINI1, SH2D2A, SH3TC1, SIPA1L1, SLC16A10, SLC6A13, SMOX, SPOCK1, SPTAN1, ST3GAL2, STAT4, SYCP2, TFPI, THBS1, TIMP1, TKTL1, TRPS1, TUBB2A, WIPI1

Decreased expression (100):
NR1D2 RHOBTB2 PPP4R3B NOLC1 IMPDH1 HOPX FAM216A IFRD2 PRDM13 FUT4 RAB3IL1 RPIA CCL2 CYP27B1 MRTO4 NUPR1 PES1 MAK16 SRM CCNA1 EXOSC5 DNAJA3 CXCR2 IFITM3 NME1
FLT3 ANKRD55 INHBE PRTN3 ZNF692 FCGR1A SPR WDR12 CHST12 EBNA1BP2 ABCE1 DDX21 CHAC1 LTB MRPL12 NIP7 EIF4EBP1 WT1 DKC1 GNL3 MPI STAG3L4 PUM3 DCAF13 FAAP100
CX3CR1 POLR3D PPAN ADRB2 FAR2 TRPV2 BYSL SLC39A14 FKBP5 SLC38A12 PSAT1 NAT10 RPP40 WDR46 PSTPIP2 ANXA3 ERCC2 CD69 ALDH18A1 KBTBD11 NDUFAF4 YARS1 HEMK2 CBFA2T3 TERT
DDX54 PCYT2 RRP1 NOC3L TAF4B GPD1L URB2 CCDC86 ITGAL KCNA3 DDX31 BATF3 PUS7 ARRB1 METTL1 PTRH2 XYLT2 RAC3 TWNK PFAS PUS1 TEC RRS1 PNO1 MYC

Set: Prestwick-983-3141
